Organism: Mus musculus
Source: Enrichr library HDSigDB Mouse 2021
Set type: gene signatures collected for Huntington's disease research
Resource: https://www.hdinhd.org/

Genes (643):
Nrxn2, Klhl24, Pex5l, Dlg1, Fam135b, Zfpm2, Ahdc1, Rfx3, Klf7, Glra2, Tmtc1, Dgki, Rnls, Kcnab1, Cnnm1, Rai1, Ptpre, Alcam, Trim9, Sh3rf3, Gfap, mt-Cytb, Itgb8, Dpyd, Sorbs1,
Cacna2d2, Plxnc1, Epb41, Grm7, Srrm2, Mdga2, Myo1b, Csmd1, Tbc1d1, Cadps, Papola, mt-Nd1, Clip2, Atxn1, Dnm3, Trio, mt-Nd4, Tmem132c, Tecr, Nrg3, Ube2e2, Map2, Vav3, Myo3b, Smyd3,
Gnao1, Ptprk, Kcnc2, Leng8, Zmynd8, Vwc2l, mt-Atp8, Galnt18, Taok3, Rcan1, Inpp4a, Cacnb4, Eml2, Flrt2, Rere, Fbxo42, Osbpl10, Togaram2, Slain1, Dock4, Zdhhc14, Fam171a1, Cxxc4, Nell2, Ankrd50,
Col12a1, Cdh7, Lrrtm4, Fmn1, Epha3, Ndst3, Grm8, Elavl4, Hspa1b, Col4a2, Nav1, Pacrg, Esrrg, Dnajb2, Khdrbs3, Sufu, Rhbdd2, Xkr4, Grem2, Pde1c, Clvs2, Nhs, Ccnd3, Sulf1, Cit,
Dmd, Rnf220, Acap3, Rapgef3, Lrp8, Ctdspl, Xkr6, St8sia1, Acaca, Hivep2, Stard9, Rnf145, Dnajc5, Negr1, Grik5, Ptchd4, Kcnip1, Dse, Rhobtb3, Pnpla6, Pid1, Osbpl6, Sgip1, Acot7, Papolb,
Tmem132b, Abca2, Kctd16, Slc9a9, Cntn3, Hspa1a, Scn9a, Grik3, Zbtb4, Plch1, Cdh11, Timp2, Man2a1, Pbx1, Nrxn3, Vstm2a, Snrpn, Insr, Mllt3, Clmn, Ppp1r16b, Dgkg, Magi2, Psd3, Fstl4,
Cdh2, Prkg1, Kdm2b, Gabbr2, Ppp2r2b, Xylt1, Banp, Agap1, Dtna, Epb41l2, Dlg4, Camk1d, Podxl2, Celf5, Exoc4, Astn1, Msi2, Epb41l4b, Abr, Rapgef5, Hsp90ab1, Slc27a6, Bri3bp, Clmp, Flot2,
mt-Co2, Schip1, Dcx, Mmd2, Kcnd2, Fbxl20, Tenm4, mt-Atp6, Cpeb3, Luzp2, Ino80d, Lrfn2, Nrxn1, Bcor, Vsnl1, Lrrtm3, Lhfpl3, Magi1, Csgalnact1, Bach2, Piezo2, Pde4b, Castor2, Faim2, Lrrc8b,
Lrrc4c, Dnajb1, Prickle1, Slc24a2, Fgf14, Pgap1, Sgms1, Itsn2, Slc26a3, Rasgef1b, Gabra4, Sun2, Srgap3, mt-Nd3, Syn2, Pkia, Dpysl2, Ssh2, St7, Zbtb20, Nav2, Ptpn13, Vat1l, Cuedc1, Jph3,
Sgsm1, Dhfr, Sema6d, Hecw1, Slc7a11, Kcnmb4, Sirpa, Camk2d, Elmo1, Creb5, Hspb1, Ptprm, Slit1, Smarca2, Slc22a23, Zmat4, Mef2c, Sipa1l3, Bcl2, St3gal6, Cdh9, mt-Nd4l, Uhrf2, Frmd4b, Atp8a2,
Arhgap26, Arhgap29, Cacng7, Glcci1, Unc5d, Plcg2, Cdon, Fmnl2, Abhd3, Slc44a1, Il1rapl1, Sphkap, Ptpn9, mt-Nd5, Dixdc1, Ryr2, Mrps6, Arhgap18, Ncam2, Zdhhc11, Wwox, Snd1, Nxph1, Ksr2, Dennd2a,
Lrp1b, Rangap1, Kansl1, Rgs6, Adamts6, Sparcl1, Mbnl2, Adcy2, Rap1gap2, Mgat4a, Hs6st3, Lingo1, Pak5, Cobll1, Nav3, Thrb, Frmd4a, Arap2, Igsf21, Dab1, Gpr137c, Fstl5, Trhde, Mapre2, Tmeff2,
Pou6f2, Ppp3ca, Ldb2, Dpp7, Rph3a, Picalm, Snx31, Sesn3, Pxk, Man1c1, Cblb, Foxo3, Nalcn, Slitrk4, Grin2d, Matn2, Parp8, Wif1, Gap43, Qtman, Grk5, Plxnb1, Tcf4, Rab3b, Arhgap35,
Fgf12, Ppfia3, Ube2h, P3h2, Ptprt, Opcml, Phlpp1, Agap3, Mgat4c, Sez6l, Ptges3, Grid2, Grid1, Brinp3, Scai, Tnrc18, Csrnp3, Elavl3, Tshz1, Rspo2, Ywhag, Tmtc2, Nin, Pdzrn3, Ncoa2,
Atp2b2, Gipc2, Clasp1, Rgs5, Dhrsx, Slitrk5, Nuak1, Ube2z, Inf2, Slit2, Atp8a1, Pip4k2a, Glis3, Rab3c, Erc2, Itpkb, Fgfr2, Phf21a, Tmem130, Etv6, Tmem108, Adamts17, Adgrl1, Pls3, Rab27b,
Cacna1a, Cntnap2, Hspa13, Ergic1, Mobp, Cacng4, Msra, Dcc, Nf1, Hspa4l, Trpc5, mt-Co1, Tmem184b, Nfia, Dlg2, Ccdc146, Erbb4, Aig1, Afap1, Cmip, Bbx, Lzts3, Ext1, Deaf1, Gnaq,
Ppp2r2c, Slc30a10, Hunk, mt-Co3, Hs6st2, Por, Syt17, Shroom3, Pknox2, Ank2, Klf12, Hsph1, Igf1r, Ptprz1, Acadl, Pacs1, Cacng3, Gabrb2, Cadm2, Vti1a, Lgi1, mt-Nd2, Lpp, Ctnnd2, Hpse2,
Tbl1xr1, Grik2, Shc3, Sdk1, Lmo3, Tox3, Pde7b, Plcb4, Trerf1, Reep2, Scn8a, Plxna4, Erc1, Gpc5, Dusp8, Qrich2, Med12l, Rnf11, Nkain2, Oprd1, Plxdc2, Nmnat2, Golim4, Macrod1, Ptprd,
Fhit, Kcnn2, Slc38a2, Inpp4b, Ndrg2, Pam, Tenm1, Zeb1, Hibch, Tspan5, Tbc1d4, Frmd5, Itga9, Ptov1, Clvs1, Snx6, Ryr3, Arhgap42, Osbpl3, Adgrb3, Galnt10, Shisa9, Limch1, Plppr1, Mapt,
Tgfbr3, Fam78b, Reep1, Prnp, Jazf1, Baiap3, Adgrl2, Gapdhrt2, Hmgb1, Rapgef4, Dock11, Kif26b, Spock3, Rora, Chl1, Hsp90aa1, Grin1, Hspa12a, Cdh10, Grin3a, Alk, Npas3, Cacna2d3, Mctp1, Galnt16,
Trpc4, Syt1, Grk3, Asap2, Unc5c, Caskin1, Eri3, Grin2b, Ncdn, Caln1, Phyhipl, Gng2, Sash1, Rbfox1, Rarb, Cacng2, Celf4, Pitpnc1, Cfap161, Unc13c, Map2k4, Ttll11, Cdh18, Aatk, Mapk8ip2,
Ank3, Gab1, Myo16, Sox5, Cdh13, Kif5c, Pdzrn4, Pcdh7, Runx2, Wipf3, Plcb1, Osbpl1a, Adgrl3, Ksr1, Vwc2, Grm5, Mbnl1, Sncaip, Tox2, Pcdh9, Kcnq5, Pcdh10, Ttc39b, Kcnj6, Serpini1,
Galntl6, Mpped1, Phactr2, Slco3a1, Zer1, Fam222b, Homer1, Kcns3, Spata6l, Nectin3, Setbp1, Hdac4, Scamp5, St6galnac3, Map3k9, Foxp1, Trap1, Ptms, Cdc25b, Mib1, Zeb2, Ctnna2, Prkca, Gpc6, Add3,
Sfmbt2, Myo5b, Plce1, Tnrc6b, Pde4a, Efr3a, Cpeb4, Tnr, Hspa4, Hip1, Ankrd6, Cmtm8, Stxbp6, Rabgap1l, Nxph2, Bcl11a, Amer2, Smad1, Cntn1, Kif3c, Aff2, Abcc8, Add2, Mmp16, Dennd1a,
Chrm3, Fmn2, Rasgrf2, Ndrg3, Slc35f1, Moxd1, Cadm1, Lypd6, Ndst4, Git1, Pdzd4, Cntnap3, Shtn1, Colgalt2, Khdrbs2, Samd5, Bcl6, Sfxn5, Mboat7, Elavl2, Hgf, Tmem132d, Kcnj3, St6galnac5, Sh3gl2,
Gnal, Phactr3, Kif6, St8sia5, Ntrk2, Dscaml1, Kcnb1, Atrnl1, Akt2, Ptprf, Bbs9, Ntm, Sox6, Efna5, Gpr176, Farp1, Pde4d, Chn1

Set: Genes Up-Regulated In Pvalb/Th-expressing Interneurons Of HD Patients Vs Control PMID32681824
Study: PMID:32681824
